# GABRE

Organism: Homo sapiens
Source: CM4AI KOLF21J CRISPRi Gene Perturbation Atlas, Harmonizome

Up-regulated genes (231):
A3GALT2, AADACL4, AARS2, ACKR1, ACP7, ADAD2, ADGRA1, ADGRG1, AGAP2, AKR1B15, ALAS2, AMIGO3, APOL6, ARAP2, ARGFX, ARL5C, ARX, ASCL5, ATP4B, BCL2L15, BMP5, BMP6, BOLA2, BPIFC, BYSL,
C2CD2, C7orf25, C9, CALML6, CAMTA1, CARD9, CCDC27, CCDC87, CCR6, CCR8, CD8B, CDC14A, CDH17, CDH5, CDKN2C, CEACAM6, CELA2A, CER1, CFAP299, CH25H, CHRNA6, CIMIP2A, CLDN34, CMTM7, COL8A1,
COLEC10, CPA2, CPLANE2, CTXN3, CYBB, CYP46A1, DCAF11, DDX43, DRD1, DRD4, EBF2, EDDM13, EDN3, EGR1, ERI1, EVI2A, EXOC1L, FRAT2, GAGE10, GAREM2, GBP4, GCNT3, GJD2, GPR6, GRAP2,
GTF3C2, GUCY2D, HAPLN2, HAPSTR2, HBZ, HES3, HIGD1C, HK3, HUS1B, ICE2, IFI27, IGIP, IL17REL, IL22RA1, IL2RB, INO80, ISLR2, KASH5, KCNA5, KCNE2, KCNU1, KRT81, KRT83, LCN12, LOC114841035,
LPA, LRRC24, LRRC72, LRRD1, LRRIQ4, LRRK1, MAPK11, MBOAT4, MEIOC, MILR1, MORF4L1, MS4A7, MSMP, MUC6, MUCL3, NEU4, NKPD1, NMBR, NPIPB15, NR5A1, OAS1, OC90, OLIG3, OPTC, OR4M2,
OSBP2, OSTC, OTOA, P2RX2, P2RY8, PADI6, PARP3, PDCD6, PDE6G, PDSS2, PDXDC1, PEAR1, PFN4, PHB1, PHF24, PHKG2, PITX3, PLB1, PNLDC1, PNOC, PPP1R3A, PRB2, PRDM2, PRKCB, PRR18,
PRSS55, RAB35, RAB40A, RBM22, RFXAP, RIMBP2, RNASE6, RNF112, RNF222, RPS9, RSPO3, RSRC2, SAA1, SAMD13, SAT1, SBNO1, SCNN1B, SEMA3A, SH2D1B, SHISA8, SIAH2, SLC12A3, SLC25A31, SLC25A34, SLC25A41,
SLC26A1, SLC26A9, SLC28A2, SLC2A7, SLC33A2, SLC38A3, SLC7A9, SLITRK1, SMIM22, SMIM38, SOWAHB, SPDYE4, SPMIP8, SPOCD1, SPOCK2, SSTR3, SSTR5, STK32A, STRIT1, SULT2A1, TAFA5, TAGAP, TCAP, TDRD9, TEKT5,
TEX13B, TGM7, THTPA, TIGIT, TKT, TLE6, TLR2, TM4SF19, TM9SF2, TMEM196, TMPRSS2, TNFRSF6B, TRIAP1, TRIM31, TRPM2, TSPAN8, UCP3, UMAD1, VN1R1, VSIR, VSX2, VTN, WDFY4, WDR87, WEE2,
XKRX, ZNF556, ZNF701, ZNF875, ZNRF2, ZRANB1
